Gene list: Cerebellar Atxn1 Sca1 Protection GSE75778 1
Species: Mus musculus
Database: Enrichr library RNAseq Automatic GEO Signatures Mouse
Study: GSE75778
Set type: genes differentially expressed between conditions of a GEO RNA-seq study

Up-regulated or higher (250):
Atxn1, Mt2, Cnksr1, Sez6l, S1pr1, Ecm2, Nbl1, Vav3, Plekhb1, Lamc2, Fcgrt, Myoc, Antxr1, Ntng2, Map3k20, Tmcc3, Col1a2, Fam20a, Cd63, Synpr, Rell1, Apod, Tmem200a, Slc7a2, Manba,
Col4a1, Macrod1, Apoe, Spon1, Klf2, Stk32a, Gpt2, Sh2d3c, Etfb, Col16a1, Fgfr2, Ankrd50, Mmd2, Laptm5, Pappa, Oplah, Creb5, Id3, S100a10, Mslnl, Vim, Paqr8, Pdzd2, Hsd17b11, Eif2ak3,
Icosl, Slc25a15, Mpeg1, Gprin3, Klhdc8a, Mfap1a, St6galnac5, Slc7a11, Pde1c, Rgma, Prodh, Fkbp9, Cgnl1, Tmem40, Heg1, BC048502, Prl2c2, Ccnd1, Abca1, Aldh2, Aldh1l1, Aldh1a1, Capn2, Nkain1, St3gal4,
Agt, Ltbp2, Amotl2, Col6a2, Sparcl1, Vcl, Pcx, Rftn1, Slc24a3, Vwa7, Prl2c3, Slc6a5, Msn, Atp1a2, Wnt3, C4b, Bmf, Smo, Defb23, Nr1d1, Grik4, Lrrn1, Pdgfd, Eya2, Bmpr1b,
Slc41a2, Wwc1, Adamts9, AI593442, Abhd4, S100a1, Suclg2, Lnx1, Ednrb, Dtx4, Pygb, Col4a2, Slc39a12, Dnmt3a-ps1, Mdk, Ccdc3, Gjb6, Chil5, Eva1a, Exoc3l4, Pdk4, Efemp1, Dennd2b, Bcar3, Pla2g7,
Mxra7, Colq, Ephb2, Slc38a3, Igsf10, Cd24a, Il22, Nebl, Pcbp3, Wdr76, Casp3, Mxi1, Prr18, BC026585, Gvin1, Col18a1, Defb42, Ldhb, Paqr6, Pet100, Sytl2, Aqp4, 2810459M11Rik, Mfap1b, Gja1,
Id1, Spata13, Prdx6, Rps7, Penk, Gfap, Ech1, Fgfr1, Ctdsp1, Lrrc8a, Timp3, Jun, Sipa1l1, Mt1, Nat8f3, Akap19, Laptm4a, Cck, Irf2bp2, Parp12, Cemip, Ifit3b, Klf4, Tmod3, Itpkb,
Rapgef6, Osbpl1a, Ryr3, Cpt1a, Als2cl, Irs2, Epcip, Thbs1, Galr1, Rasl11b, Hivep3, Srebf1, Sned1, Nfe2l2, Gjb2, Adamts15, Mgat5b, Mturn, Macroh2a1, Asrgl1, Plat, C1qa, Il2, Clu, Ubald2,
Adam12, Hspa14, Dusp1, Ccar1, Mamdc2, Kcnq3, Adk, Sntb2, Abtb2, Lgi2, Mapk4, Fndc3b, Acsm5, Megf6, Abat, Frmd5, Tyro3, Pygm, Stmn4, Angptl2, Pmp22, Tlr3, Smco3, Phgdh, Hadh,
Slc6a1, Sfxn5, Apold1, C1qc, Clmb, Anpep, Ehd4, Iqgap2, Plin3, Cotl1, Lhfpl2, Ntf3, Tprkb, Col5a1, Sdc4, Tnfrsf19, Sulf1, Abca8b, Hrk, Defb20, Rida, Cntfr, Bcan, Chst15, Ctss

Down-regulated or lower (250):
AC152063.15, Adam23, Adamts3, Aifm3, Ankrd33b, Anks1b, Ano3, Ap1ar, Arap2, Arhgef33, Atp2a2, Atp2a3, Atp2b2, Atp6ap1l, Atrnl1, B3gat2, B3gnt5, B4galt5, Bcl11a, Bean1, Bsn, Ca7, Ca8, Ca9, Cabp2,
Hpca, Cacnb2, Cadm2, Casq2, Ccdc107, Cd28, Cds1, Cep126, Cep72, Cep76, Clec2l, Clmn, Clstn2, Cmya5, Cnnm1, Cntn3, Cntnap5c, Corin, Coro2a, Cox6b2, Cpne8, Cpne9, Creg1, Csdc2, Cttnbp2,
Cyp27a1, Cyp51, Cyth3, Dbndd2, Dgkg, Dlg2, Doc2b, Dpp10, Ebf2, Efna3, Eml1, Epb41l4b, Erp29, Etl4, Faap100, Fabp7, Fam107b, Fam117a, Fam131b, Fam174b, Fam184b, Fbxo41, Fgf7, Fkbp1a, Gabbr1,
Gal3st3, Galnt13, Garnl3, Gchfr, Gdf11, Gli1, Gmppa, Gnao1, Gng13, Gp1bb, Gpr63, Grid2ip, Grik1, Grin2a, H2-D1, Hhip, Hk2, Hmcn1, Homer3, Hspa12a, Htr1b, Dap, Icmt, Igfbp3, Igfbp5,
Il20rb, Inpp5a, Insyn1, Ipo5, Itgb1bp1, Itih3, Itpka, Kalrn, Kcnab1, Kcnc1, Kcnc3, Kcnh3, Kcnq4, Kctd12, Klf10, Klhl4, Kndc1, Lancl1, Ldlrap1, Lhpp, Lhx1, Lingo4, Lpgat1, Lsmem1, Man1c1,
Map2k1, Lpcat4, Mdfi, Mpp3, Mttp, Myo15a, Myof, Nab2, Necab3, Nek2, Nexn, Ninl, Nog, Nomo1, Nptx1, Nptxr, Nrk, Nup93, Opn3, Ostn, Pan3, Paqr9, Paxbp1, Pcdhac1, Pde2a,
Pde5a, Phtf2, Pitpnm3, Pkp3, Plcb3, Plppr2, Plppr5, Pogk, Polr3k, Ppm1j, Ppp1r14c, Ppp1r16b, Ppp1r1b, Prkcg, Prkg1, Ptch2, Ptpn3, Ptprr, Pts, Pxn, Rab3d, Ralgapa2, Rasal1, Rflnb, Rgl3,
Rgs8, Rhod, Rmdn3, Rnf145, Rspo3, Rtel1, Ryr2, Samd8, Sbk1, Sccpdh, Scn8a, Selenow, Sema4c, Sema4g, Serpinb2, Shisa2, Skor2, Slc12a8, Slc38a8, Slc41a3, Slc5a1, Slc7a8, Slc9a5, Spaca6, Spag5,
Spg7, Spmap2l, Spns2, Spry3, Srl, Srrm2, Stac, Stap1, Stap2, Stk17b, Stmn2, Strip2, Sv2c, Svep1, Sycp1, Syt7, Tacc1, Tafa3, Tcp11l1, Tenm1, Thy1, Tmed8, Tmem164, Tmem200b, Tmem255a,
Tmem38a, Tmem41a, Tmem50b, Tmem64, Tmtc1, Tnc, Tollip, Tpm2, Trabd2b, Trim37, Trim62, Trpc3, Tspan11, Ttl, Ttll5, Tub, Tuba4a, Unc13a, Unc13b, Unc13c, Washc2, Wiz, Ywhah, Zfhx2, Zmat3
